Organism: Homo sapiens
Source: Harmonizome dataset Carcinogenome Chemical Perturbation Carcinogenicity Signatures
Set type: small molecule perturbation
Association: gene-small molecule perturbation associations by differential expression of gene following small molecule perturbation
Measurement: gene expression by L1000 assay

Increased expression (31):
- NR1H2 (nuclear receptor subfamily 1 group H member 2)
- CCL2 (C-C motif chemokine ligand 2)
- NOTCH1 (notch receptor 1)
- BZW2 (basic leucine zipper and W2 domains 2)
- PPARG (peroxisome proliferator activated receptor gamma)
- STIMATE (STIM activating enhancer)
- UBQLN2 (ubiquilin 2)
- CARMIL1 (capping protein regulator and myosin 1 linker 1)
- AGL (amylo-alpha-1,6-glucosidase and 4-alpha-glucanotransferase)
- AMDHD2 (amidohydrolase domain containing 2)
- LCN2 (lipocalin 2)
- SUV39H1 (SUV39H1 histone lysine methyltransferase)
- SMARCD2 (SWI/SNF related BAF chromatin remodeling complex subunit D2)
- ABHD6 (abhydrolase domain containing 6, acylglycerol lipase)
- MAPKAPK5 (MAPK activated protein kinase 5)
- TXNRD1 (thioredoxin reductase 1)
- PEX11A (peroxisomal biogenesis factor 11 alpha)
- DCUN1D4 (defective in cullin neddylation 1 domain containing 4)
- COPS7A (COP9 signalosome subunit 7A)
- VGLL4 (vestigial like family member 4)
- RAB21 (RAB21, member RAS oncogene family)
- SLC27A3 (solute carrier family 27 member 3)
- TEX10 (testis expressed 10)
- CSK (C-terminal Src kinase)
- NUDT9 (nudix hydrolase 9)
- CHN1 (chimerin 1)
- PFKL (phosphofructokinase, liver type)
- IKZF1 (IKAROS family zinc finger 1)
- PSMB10 (proteasome 20S subunit beta 10)
- EPN2 (epsin 2)
- SLC25A46 (solute carrier family 25 member 46)

Decreased expression (29):
- ZNF586 (zinc finger protein 586)
- CCNB2 (cyclin B2)
- SLC7A5 (solute carrier family 7 member 5)
- PKIG (cAMP-dependent protein kinase inhibitor gamma)
- CCDC86 (coiled-coil domain containing 86)
- HMGCS1 (3-hydroxy-3-methylglutaryl-CoA synthase 1)
- TRIB3 (tribbles pseudokinase 3)
- MAP4K4 (mitogen-activated protein kinase kinase kinase kinase 4)
- LDHD (lactate dehydrogenase D)
- CAB39 (calcium binding protein 39)
- ZMIZ1 (zinc finger MIZ-type containing 1)
- DNAJA3 (DnaJ heat shock protein family (Hsp40) member A3)
- CNDP2 (carnosine dipeptidase 2)
- NGRN (neugrin, neurite outgrowth associated)
- MRPS2 (mitochondrial ribosomal protein S2)
- PEG10 (paternally expressed 10)
- GDF15 (growth differentiation factor 15)
- CASP7 (caspase 7)
- RPIA (ribose 5-phosphate isomerase A)
- ITGB1BP1 (integrin subunit beta 1 binding protein 1)
- FDFT1 (farnesyl-diphosphate farnesyltransferase 1)
- OXA1L (OXA1L mitochondrial inner membrane insertase)
- FGFR4 (fibroblast growth factor receptor 4)
- PSRC1 (proline and serine rich coiled-coil 1)
- CDC25B (cell division cycle 25B)
- IARS2 (isoleucyl-tRNA synthetase 2, mitochondrial)
- SLC35F2 (solute carrier family 35 member F2)
- MAPK13 (mitogen-activated protein kinase 13)
- UGDH (UDP-glucose 6-dehydrogenase)

Set: CRCGN012_HEPG2_24H:O19
1-amino-2,4-dibromoanthraquinone 25.0 um perturbation at 24 h in HEPG2 (Carcinogenome)
